benzydamine-7169
Homo sapiens, Harmonizome dataset CMAP Signatures of Differentially Expressed Genes for Small Molecules

Set type: small molecule perturbation
Association: gene-small molecule associations by differential expression of gene following small molecule perturbation
Measurement: gene expression by microarray

Increased expression (100):
OR7E47P RHOQ RERE SLC11A1 RCAN1 SKIL JUN BCKDHB ZSCAN31 CASP5 LONP2 CEMIP2 ZNF350 FCER1G PPP2R3A EHHADH CIDEB LPIN1 YY2 ZNF440 MAP3K1 VARS1 LMO2 MPPED2 HADHA
SOCS5 SSX1 IDI1 RPL10 CCNG2 SCAPER ARAP2 AK2 PIBF1 RPS6KA5 FLT4 DELE1 DOK4 FLRT3 PDE12 CUL2 TAF9B RER1 ICAM1 LIF SSPN KLF3 STARD5 PRPH MAFF
CD7 SH3BP2 CAMKMT CEACAM6 ALDH6A1 DCTN1 RABGAP1L PDCD2 SMR3A ENTPD1 CDKL3 CADM3 PDE4DIP UBXN1 MVK MBD3 HAPLN1 TAF1C RPLP2 FHL1 BTF3P11 VAMP5 ATP7A RPS6KA2 TLE4
SCAI KRIT1 CASP3 ALDH4A1 INSIG1 CTNS DHRS2 MAP2K5 SAMD9 FILIP1L SLC35F5 SGK2 IGLJ3 IGFBP3 TMPRSS2 BCAM SMARCA4 MBNL2 ARFRP1 ZNF211 IFT140 TRAF3 IFT22 DTNA COL6A1

Decreased expression (99):
ACTR3B, ADAM15, ALPK1, ASPHD1, ATAD5, B4GALT2, BAP1, CCDC85C, CCDC88C, CHST11, CHST12, CNKSR1, COCH, COL4A5, COX16, CWF19L1, CYP26A1, DNA2, DUSP8, EAF2, EVPL, FAM114A2, FAM53B, FKBP10, FKBP14,
GAN, GPRASP3, GTF2A1, GUCY1B2, GUSBP3, HLA-DRB1, IL15RA, IRF2BP1, JUNB, KCNN4, KIAA0319L, KREMEN2, LOXL1, MAFG, MAPKBP1, MOCS3, MT1HL1, MUM1, NBEAL2, NR1H3, NSMF, OLFML3, P3H4, PCSK7, PELI1,
PEX26, PHACTR4, PHLPP1, PIGL, PLA2G15, PLEKHM2, PMM2, PODXL, POLR1B, PSME3IP1, PYGB, RAD54L, RBL1, RFNG, RNF123, RPS6KA4, RTL10, SCN1B, SH2D4A, SIK1, SLC12A8, SLC20A2, SLC35C1, SLC38A12, SMYD5,
SOBP, SPAG7, STARD13, SUSD4, TBX19, THBS3, THRAP3, TLR5, TRABD, TRAIP, TRMT2A, TRPC4AP, TSKU, TTC23, TUT1, URGCP, USB1, USP5, VPS33A, VPS39, ZBTB6, ZC3H3, ZNF552, ZNF701
